# FOXO1 (DataSet_03_095)

Organism: Homo sapiens
Source: KnockTF
Method: differential expression after knockdown or knockout of a transcription factor or cofactor; direction is not given

Most changed genes, in the source's order (500):
IFIT1, CCL3L3, IFI44L, BEST3, SAMD9L, IFIT2, XAF1, RAG2, CXCR4, NMU, CENPI, CCL3, ASPM, DNAJB4, DEPDC1, SP140, IFI44, SP110, MAPK6, ORC1, KIF20A, HEY2, DLGAP5, CKAP2L, TLR10,
C18orf54, MKI67, KLHL5, IFI6, MX1, IFIT3, PPP4R4, RAD51AP1, MAD2L1, CENPE, NUP58, FGR, CDCA2, CDK1, BUB1, TBC1D9, KIF15, HMMR, SLC27A2, NAPSB, TTK, NUSAP1, CCDC112, ITGB7, IGLL3P,
HJURP, KIFC1, CD86, IGLL1, TOP2A, KIF14, NUF2, ARHGAP11A, KIF18A, CCDC150, ORC6, E2F8, CDKN3, HMGCS1, RUMY2, NUCB2, DIAPH3, MT2A, RACGAP1, SNORD25, PLK4, ANLN, PBK, PECAM1, RMND5A,
KCNA3, MNS1, CDCA3, ARID5B, RAD17, NDC80, CCNB2, CCL4, KNL1, APOBEC3B, ESCO2, TPX2, NEIL3, SAMD9, CDCA8, SGO2, CCNB1, RANBP9, CCNE2, POLH, EEIG2, CCDC47, ARHGAP11B, TLR4, CEACAM1,
PLK1, CEP135, NEK2, SPAG5, KIF2C, KIF11, CEP57L1, ATAD5, CDC25C, CENPF, CD22, EDEM1, CCL4L2, NCAPG, TBX21, TMEM229B, C5orf34, MACC1, CDC7, PTGS1, CEP170, KNTC1, FAM111B, STAT1, LIG4,
NCF1, WDHD1, KIF23, SPC25, MND1, MYB, TROAP, DDHD2, NEIL1, TCL1B, PRICKLE1, PRC1, LGALS9C, SERTAD2, CEP152, SPTBN1, DNA2, FOXM1, CTNNAL1, NR3C1, ECT2, CENPO, ISG15, NR1D2, NCAPG2,
DEPDC1B, TNFRSF17, SMC4, ACBD7, RGS2, PRR11, CLSPN, NCAPH, CDC6, SHCBP1, STIL, PIK3R3, DDX60, CD27, NCAPD2, YPEL1, ESPL1, AURKA, OAS1, POLE2, KLHDC2, SKA3, CEP55, FBXO5, BRIP1,
POLQ, HELLS, RFC1, KIF20B, SESTD1, TRAF3IP3, AICDA, SGO1, HMGB2, HSDL1, LHFPL2, TACC3, ATG10, GMFG, GINS2, CCNA2, JAK1, MS4A1, MAN1A1, KLHL2, APOL2, VPREB1, UFSP2, OSBPL10, RIMKLB,
CDC20, FANCB, ZBP1, BCL2A1, IFIT5, MED12L, ERCC6L, CDCA5, CENPN, MCM6, GTSE1, KMO, POLD3, RC3H2, UBR7, LRRCC1, DSN1, FIRRM, ENO2, PARP9, OSR2, PTTG1, SLC7A3, OXR1, TLE4,
PHYH, TLR6, NEMP1, VRK1, SMC2, ARK2N, PLEKHG1, CHEK1, MELK, UBE2C, PCGF5, ARID2, OSBPL6, RAB2B, PPM1K, FKBP14, NFIB, BUB1B, CCL22, CDKN2C, MYBPC2, DSCC1, PITPNM2, SP100, ZNF137P,
CTSZ, RAD51, ATP1B1, RPS27L, GPSM2, SNRNP48, CEP70, CENPW, LIN9, TSHR, RASSF6, SLC44A1, PCMTD1, INCENP, SLF1, ZNF805, LEPROTL1, SEC24A, EME1, GOLT1B, WEE1, WASF1, SMYD2, RFC5, SLC7A11,
RACGAP1P1, SASS6, FGD2, CENPA, LY6E, ITGB3BP, TCL1A, ARL5B, CDT1, RAB8B, DEPDC4, ASXL1, BTF3L4, SLC25A40, CENPK, ZNF468, MASTL, HLA-DOB, PCLAF, CEP15, IRF4, SKA1, ZNF367, DDIT4, EFNA3,
ZNF823, GDAP1, BLM, ARL4C, TAPT1, CCDC15, FLT1, UGP2, TYMS, ANXA2P2, APOL1, MMS22L, CIT, E2F7, RIGI, INSIG2, GMNN, AURKB, GKAP1, CA5B, TIFA, TOPBP1, ANKRD28, FCER1G, RNMT,
SLC37A1, IFI27, TP63, TASL, DHFR, PGM3, UBR3, SEC24D, KDM3A, CPNE5, PRKAR2B, G2E3, MTBP, TJP2, MCM10, TRIM22, PJA2, ABI3, H2BC7, ATAD2, FANCI, LOC646214, DCLRE1B, FCMR, RTP4,
MT1A, PIGK, ERMP1, ADGRG5, TMEM107, SCAMP5, NAPSA, NTAN1, TLR7, GPR146, ZNF385B, CTDSPL2, RNF213, BACH2, COX7B, WARS1, ATG4A, CHIC2, TMEM150A, CENPL, PGM2L1, ERGIC2, CDC25A, BRCA1, NCAPD3,
TOR1B, NR4A3, RTKN2, PTAFR, THAP9, TGFBR1, GLCCI1, ZNF101, FANCD2, PRKRA, XRCC2, EXO1, PARP14, ASF1B, USP13, CBX6, ABAT, GINS4, PLAG1, CUL2, WDR17, NFIL3, KREMEN1, MYBL1, ZWINT,
MDM4, TBC1D15, TCL6, NEDD1, CD9, SCML2, CKS2, CNOT6L, BRCA2, GCA, GRAMD1C, PTP4A3, TOP2B, PHOSPHO2, MXD1, H2AC4, ERO1A, EFTUD2, RAD21, PARP2, TDP1, HAT1, SCARNA10, HCST, SACK1D,
CXCR5, CLEC17A, ICAM1, RRAGD, BRD8, NUBPL, FN3KRP, CSGALNACT2, SNORA14B, CCDC117, CENPQ, UBE2T, HROB, SNORD116-21, TRAM1, LYSMD2, DRC8, FCGR2B, GOLGA4, SERPINA9, WDR76, FIBP, ADAM32, CILK1, STMN3,
TCP11L1, HMGB1, AASS, MIR15B, RTTN, NDUFB6, E2F2, LGALS1, TMEM106C, OR2Z1, RAD54L, TMOD3, RMI1, GPR155, ZNF83, BDH2, KLHL15, GOLGB1, TFR2, ZNF292, XBP1, USP28, TIMELESS, PCNA, RRM1,
FBXO25, DPYSL2, NEMP2, REEP3, USP53, SLFN5, STK38L, KIF24, ASF1A, ZNF569, SRP54, RAD54B, MIR15A, LRRC25, DTL, HSD17B10, SEMA7A, DUSP5, GCC2, PTAR1, KIF22, H2AC17, EEA1, H19, PRR23A
